# Cell-essential genes in Evsa-T

Organism: Homo sapiens
Source: BioGRID ORCS
Library: Human CRISPR Library v.1.1 (CRISPRn, knockout, Cas9)
Format: Pool, negative selection
Genes scored: 17995
Analysis: BAGEL
Hit criterion: Score.1 (Bayes Factor) > 0.0
Study: Behan FM (2019), PMID 30971826

Genes with a Scaled Bayesian Factor (BF) greater than 0 were identified as fitness genes (hits) for this cell line in this CRISPR screen. The modified BAGEL analysis computed gene-level BFs by the sgRNAs by averaging them instead of summing them. A 5% FDR threshold was used.

Hits (1525):
RPL12, ORC6, RPL8, ATP6V0C, CKAP5, VCP, CDK1, TIMM13, RRM1, RPSA, RPS8, RPS7, RPS4X, RPS3, RPS29, RPS28, RPS23, RPS19, RPS16, RPS15A, RPS15, RPS12, RPL5, RPL37A, RPL34,
RPL31, RPL30, RPL21, RPL17, RPL15, RPA3, RPA1, RGPD6, RCC1, RBBP4, RAN, RACGAP1, PUF60, PSMA6, PRPF38A, PRPF19, PPWD1, POLR2B, POLR2A, PMPCB, PLK1, PHB1, PCNA, NSA2, NPIPA5,
SNU13, NEDD8, NAA38, MYC, MIS12, MAK16, MAD2L1, LRR1, KIF23, KIF11, IARS1, HSPE1, HSPD1, HSPA9, GTPBP4, ESPL1, EIF6, DTYMK, DTL, DHFR, DHDDS, DDX56, DARS1, CSE1L, CHMP4B,
CENPK, CDC27, CCT6A, CCT4, BCL2L2-PABPN1, AURKB, ATP5F1A, ALG1L1P, WDR43, VPS25, USP39, UBL5, UBE2I, UBA52, POLR1F, TUBG1, TUBB, TSR2, THOC2, TCP1, SRP54, SPC25, SPC24, SNRPG, SNRPF,
SNRPE, SNRPD3, SNRPA1, SMU1, SF3B5, SARS1, PRELID1, EIF4A1, RPL13, EIF1AX, GGPS1, RHEB, MED6, H2BC3, MED4, RPS20, CDC7, DNM2, PRMT1, NIFK, NAA50, TTC27, PRAMEF5, GSPT1, SRSF2,
UBTF, PLK4, PSMA3, WDR33, ISY1, RPL3, PIK3CB, INTS11, POLR2F, ANAPC10, WEE1, VMP1, GINS1, EPRS1, H2BC9, QARS1, RBMX, GPN2, RPL27A, H2BC18, RBM14, POLD1, NOP16, PRELID3B, PFN1,
CPSF3, CARS1, PHB2, PSMD6, HMGCS1, SPDEF, RACK1, HSD17B12, FAU, KCMF1, TYMS, LTO1, PSMA5, UMPS, VPS28, NOP58, NDUFC2-KCTD14, CCT3, RPS21, COPS2, CAD, DNM1L, MLST8, ERH, PSMD12,
EIF1, LAS1L, CCNA2, ADSL, HEATR1, GINS2, WDR74, RPL23, HAUS3, ATP6V1A, YARS1, TRNT1, FAM86B1, SF3B6, MCM7, ELOC, RPS14, COPS6, SS18L2, SF1, SEC13, PSMD11, RPL6, TUBA1B, EIF3F,
PSMC3, RPAP1, RPL7A, NUP160, EEF2, ARIH1, MAT2A, COPB2, HNRNPL, CENPA, SAMD4B, RPL23A, CCNK, RPL18A, U2AF1, METTL14, RAD51, TIMM23, OGT, PCID2, ABT1, RPL11, BUB3, SNRPD1, PSMA7,
SKP1, SOD1, GRPEL1, DENR, MARS1, DYNC1I2, INTS9, PGD, INTS6, MED20, RRS1, EIF4A3, YBX1, RPF2, TUBGCP4, MFN2, LONP1, NPLOC4, PRMT5, SRSF3, SCAP, RPS11, RUVBL2, DHX9, RRN3,
RSL1D1, ACTL6A, UPF2, CDC20, RPS18, RBX1, COPS5, PCBP2, SUPV3L1, DDOST, ERCC3, PSMB3, MTBP, NARS1, XAB2, TONSL, POLR3A, CCDC51, SNUPN, UFD1, DHX15, KAT8, GTF2B, MFAP1, DKC1,
BIRC5, PPIA, CCT8, RANGAP1, SOD2, EIF2B2, CDK7, FASN, CIAO3, RPL32, PSMB5, PCYT1A, SF3B3, ARL2, LUC7L3, SF3A3, PSMB6, RPL24, NEDD1, IGBP1, HSPA8, CRNKL1, SEH1L, H3C13, PGGT1B,
NIP7, CLP1, PSMB4, CEBPZ, SDE2, CDC23, LARS1, PRPF8, CLTC, EIF3D, TOP2A, CENPM, HJURP, TSLIG1, HNRNPK, EFTUD2, HINFP, MRPS10, DMAP1, STX4, PSMD13, POP5, WDR77, PAK1IP1, SNF8,
ATP6V0D1, CHAF1B, TOP1, MDN1, EIF2B4, PDPK1, LSM7, SCD, RSL24D1, VARS1, DBR1, NAPA, RABGGTB, PSMA2, PMPCA, EIF3A, ZBTB11, EIF3B, RPL27, RPLP2, TP53RK, UBE2N, DDX49, SNRNP27, TRAPPC3,
LSM2, UBE2M, KRR1, GTF2A2, TMA7, PSMC4, SNAPC1, TRMT112, H2BC7, CHMP2A, DIMT1, NUDT21, GTF2H3, GNL3, CWC22, CHMP7, NUBP1, NUP85, SNRPB, UTP15, DDB1, LSM5, FIP1L1, STAMBP, NCBP1,
EIF5A, RAD51C, MPHOSPH10, STRAP, NUP93, MRPL10, WDR24, NUTF2, RPS24, POLR2G, USP5, RPL26, PSMG4, RPP38, SCFD1, NUP133, TICRR, SSU72, KIF18A, RPL7, DDX21, SEC61A1, MCL1, TPT1, TANGO6,
TSR1, EXOSC7, KIN, GEMIN5, HAUS1, SPDL1, XRCC6, DDX47, CDIPT, SUPT6H, RPL13A, CCNH, PNPT1, SRP19, HAUS4, CTDP1, IMP4, ALG1, NUCLEOLIN, STXBP3, SNRNP200, NCBP2, CHMP6, ATXN10, LEMD2,
COPS8, YRDC, PRIM1, FIS1, XRN2, CDC16, TIMM9, ATP5PD, DDX6, SART3, DYNLRB1, POLR2E, EXOSC2, TBC1D3F, NGDN, RFC5, POLA2, RPS5, POLR2C, NOP56, DUT, POLR3B, ACTR10, ALG2, SRSF7,
DDX18, NOL10, RPL19, SNAPC3, IDH3A, TUT1, SRSF1, GMPS, ATP6V1B2, TSG101, SEC61G, SMC4, CDK9, GPKOW, RPL36, CPSF2, ACTR2, MED11, ANAPC1, COPA, PDRG1, SLC25A3, PFDN2, ACLY, ELOB,
CDC123, SACM1L, EXOSC3, RPS13, MCM3AP, SDAD1, PMF1, RHOQ, NLE1, GABPB1, GARS1, PSMA1, UTP11, IMP3, AFG3L2, LETM1, PGAM4, AHCY, PRPF4, NOL9, AARS1, PSMD3, DHX37, PWP2, MRPS34,
TUBGCP3, XPO1, HAUS7, SNRNP25, MARCHF5, WDHD1, H2AC14, PRC1, CCT2, NHLRC2, RPLP1, RWDD4, DHX16, SDHC, POLR2H, ABCE1, GINS4, GTF2E1, PSMD2, PTPN23, CENPW, POLR2L, OPA1, TRAPPC1, TOMM22,
ZCCHC9, ATP5F1D, PPIL2, MCM2, RCL1, SMARCB1, RIOK2, FERMT2, CDT1, SLC9B1, SNRPD2, UPF1, GNL2, CHEK1, AKT1, RPL10A, NCAPG, RPS9, FPGS, LSM4, SBDS, EIF3I, TOP3A, RAE1, PPP1R12A,
ATP5F1B, TRIAP1, RPL7L1, TAF1C, CYCS, RBBP5, MIOS, TTC1, NMT1, CDC45, RFK, EXOSC9, TUBA1C, TXNL4A, PSMC6, PSMD14, NUP88, LCE2B, SNRNP35, ZNHIT2, MED14, MTOR, DEXI, TACC3, LCE2A,
ATP2A2, SMARCA5, SRBD1, LLPH, SPOUT1, RPL14, THAP5, ANKLE2, DDX10, RRP9, DDX54, FARSA, CDC26, NOM1, PSMB2, PREB, RPL18, RPLP0, ISY1-RAB43, CDCA8, MTHFD1, NRBF2, YPEL5, MRPL48, NOL6,
GPN1, EXOSC6, GNG5, SLC4A7, HAUS6, CDC5L, RPL38, ISCU, LYRM4, CRKL, NVL, PMF1-BGLAP, CMPK1, NRF1, PPAN, AQR, MRPS28, SUPT16H, MAPRE1, HARS1, VDAC1, PSMB7, OSGEP, DDX20, GEMIN4,
THG1L, EIF5B, WARS1, SF3A2, KARS1, ZNG1C, PAM16, FBXO5, ATP5PB, CIAO1, MRPS16, POLD3, MED31, DAD1, ISG20L2, SF3B4, MTREX, PHAX, S100G, NAT10, CDC73, PAFAH1B1, CENPN, DSN1, EIF2B5,
UXT, ZRSR2, RRP12, MAD2L1BP, SSX4, CXXC1, KRTAP5-10, AAMP, NDUFB9, MED28, ZNF207, POP4, TIMM22, RAD1, SNAPC4, STX5, COX7B, RPA2, MCM6, GOSR2, GTF2E2, CDC6, EIF4E, BIRC2, SLU7,
GTF2H2, POLR3C, VCY, AP2M1, TMSB4Y, HMGN5, PRAMEF6, RBMX2, TIMM17A, PSMG3, CCT7, CRCP, EAPP, RPL22, WDR82, NCAPG2, HNRNPC, UTP4, SMNDC1, PPP1CB, URI1, NUF2, RPP21, BRF2, PPP1R15B,
GAK, UTP20, YAE1, TIMM44, ZNF335, ORC4, UTP18, ATP1A1, NOC2L, SNAPC2, PPA1, PRPF6, SRSF11, IPO13, AHCTF1, PDS5A, MRPL34, TAMM41, QRSL1, PPIL4, MRPL46, POLR1E, TIPIN, WFDC13, THOC5,
UBB, PAGE5, NRBP1, MRPL37, H2AC17, SKP2, ATP6V1H, HCFC1, RAC1, NCAPH2, POLR3F, VPS36, TADA2B, NHP2, TXN, NASP, FECH, RBM17, YWHAZ, POLD2, WAC, GTF3C2, VPS37A, TUBGCP6, RNF20,
EXOSC8, COX17, RARS1, GTF2H2C, RFC3, DAP3, MBTPS1, NSF, ZBTB35, ELAC2, POLR2D, CRLS1, CDC37, TUBGCP2, ATP6V1E1, RRM2, NOC4L, SF3B2, SAMM50, BYSL, GTF2F2, YES1, U2AF2, HAUS2, WDR3,
UBAP1, PDCD7, COPS4, RICTOR, SDHB, RIOK1, MT1E, CLNS1A, SLC25A46, BCAS2, YJU2, SAE1, COPB1, USPL1, ZBTB7B, BCCIP, RPS6, STX18, RABGGTA, WDR75, TFAM, YJU2B, BOP1, ISCA1, PNO1,
NMD3, VPS18, MRPS18C, SIN3A, CCNB1, INTS4, RPS27A, PDCD11, NUDT4, HAUS8, EEF1A1, BMS1, UTP25, RPP14, CINP, KIF2C, ECT2, CPSF1, THAP1, RPL36A, SYF2, GUK1, POLA1, KANSL2, NAA15,
SNW1, MCM3, KANSL3, BRIX1, COPE, EIF3G, NUP214, PES1, TXNL4B, TFDP1, NOP9, YKT6, UBA1, USP8, PTPN11, OGDH, RBM19, GSK3B, CHCHD4, KNL1, RUVBL1, EIF3H, CTCF, LCE1A, SGF29,
COPZ1, TUFM, RTEL1, MRPL11, SPCS3, LTV1, ETF1, BORA, HYPK, PSMC1, MRPS21, NSL1, INCENP, RPL35, COASY, TMA16, EIF2S3, GTF2IRD2B, CDK11A, SARS2, TOMM40, NOP14, CLSPN, MAX, FARSB,
KCTD9, EXOSC4, ZC3H8, ANAPC4, SNRNP40, ZPR1, TAF12, GMPPB, GNL3L, UQCRC1, CENPE, KIF4A, ELP3, SMC1A, ETFRF1, THOC3, MCM5, INTS15, DYNC1H1, POLRMT, MYBBP1A, MED22, PIK3R4, RGS13, ABCB7,
BUB1, LIN52, TFRC, LCE1F, RPTOR, XRCC5, PPP1R10, BRD4, CSTF3, SAP30BP, DHFR2, ATP6V1D, POLR2I, SMC3, UCHL5, POLR1C, TNPO3, TPRKB, TECR, PSMD4, YARS2, SRPRA, MRPS35, MRPL17, BANF1,
CHERP, TEX10, YIPF3, DHX8, FNTB, WDR12, PSMA4, INTS7, NPAT, AKR1B15, HEPN1, SRCAP, PSMB1, DCTN3, FCF1, UQCRFS1, RTF2, MBTPS2, DUXA, WDR18, MED27, BUD23, AP2S1, DNAJA1, LAMTOR3,
PRPF40A, H3C15, YEATS4, CSNK2B, CCDC59, UBA2, DCTN5, PCGF1, ANAPC5, GPS1, NCKAP1, ESF1, RASA4, AK6, NDUFS2, NCAPH, RNMT, RPS2, RPP30, HMGCR, SSRP1, HAUS5, RFC4, TAF1A, SYMPK,
PARS2, DNAJC9, STIL, RPIA, SUPT5H, AARS2, DNAJC11, VPS16, TRIM61, TOMM70, ZNF407, MAEA, DDX51, ATP5PO, DCTN6, EIF3M, PELP1, DHX36, EWSR1, BLM, TBCD, PSMD1, HSD17B10, ALG11, TAF1B,
TMED10, MRPL41, UGT1A8, DEFB129, LSG1, MRPL36, SUMO2, NUP54, MRPL43, LSM11, ARMC7, TRA2B, KRTAP5-6, MRPS11, SMG5, MRPL53, NUS1, RRAGA, GFM1, ELL, PRAMEF22, PDCL, BUB1B, SF3A1, PCBP1,
CIAO2B, LCE2C, TBCB, LCE1E, DDX3X, PIK3C3, H2BC11, MRPS5, CHAF1A, TRMT10C, RBM33, NUP155, PNN, RMP64, MRPS14, CDAN1, RNASEK, SKA1, ATP5MG, CD86, MRTO4, UBA6, PABPC1, NDC80, MTFMT,
ABCF1, ACTR6, DIS3, TBCA, RBM25, TCOF1, GEMIN7, THAP11, BRF1, TCEAL7, NRDE2, WDR70, PPP1R8, FSAF1, GRHL2, H2AC19, IARS2, ERCC2, SRP68, TINF2, PISD, NARS2, IFITM3, AGAP6, RFC2,
WDR5, TIMM10, AMD1, XRN1, POLR1H, MRPL55, CENATAC, RNPS1, GINS3, POTEM, PAF1, GTF3C1, SEC31A, NUDC, KPNB1, THOC7, RRP1, EP300, MRPS18A, ATP5F1C, DONSON, INTS8, DPY30, POP7, PRDX3,
CENPC, WAPL, UPK3BL1, ATIC, MED18, COA5, SRRT, DNAJA3, HCCS, UBR4, HGF, SNRNP70, TAF6, MTPAP, CCT5, SFPQ, COXFA4, SMG6, DSTN, TIMMDC1, NOB1, EIF2S1, MED21, EIF4G1, CSF3,
IPO11, EIF5, SDHD, CFAP298, KRTAP21-1, H2BC4, ALYREF, MRPL21, PRPF38B, DGCR8, ACACA, GTF2IRD2, WBP11, SPDYE1, MRPL47, CENPI, TERF1, SGO1, TRAPPC11, KRTAP9-4, TRIM49D1, ECD, SLC35B1, UGT1A9, POLR1B,
HSFY1, KRTAP5-11, MCTS1, NCAPD3, MED17, FAR2, ENY2, AZI2, UBE2L3, ORC1, TMEM45B, UBE2H, LSM6, FKBP1A, TXNRD1, TARS1, OIP5, MRPS25, LRPPRC, MRPL9, NAA10, YME1L1, CEP192, MRPS6, ARCN1,
DDX39B, SBNO1, SSX2, RBM22, RPE, TALDO1, MRPL4, CNOT9, NCAPD2, TAFAZZIN, PPP4C, NDUFAB1, MZT1, ATP6V1G1, RAD21, TBL3, PTP4A1, RPL35A, MRGBP, TFIP11, RINT1, GBF1, NOP10, ATR, MVK,
GATB, SRP9, INTS2, CPSF4, PCDH11X, CTPS1, TRIP13, TRAPPC5, NT5C3A, DPH3, EIF4B, WTAP, PSMC2, WDR36, DNAJC17, WDR55, NOL8, ACIN1, IPO9, MPZL2, ARGLU1, POLR2K, RPL28, SLC25A51, CMC1,
ZNF85, CASTOR3P, SMC2, MED19, ARPC2, KIF18B, ZNF705D, GPN3, POM121C, COPG1, RPL4, AKIRIN2, BRWD1, MCM10, COX6B1, NUP98, BRD7, FTSJ3, EFCAB14, URB1, BOLA3, SLC25A5, TTK, ATP6V0B, CDIN1,
KDM1A, WDR25, MRPS12, EIF3C, NSMCE2, NOL7, INO80B, CPSF6, NDUFC2, EIF5AL1, TWNK, DHODH, PPP1R7, C1D, RPS10, ZBTB17, HNRNPA1L2, DPCD, UQCRH, SRFBP1, MRPL23, MMS22L, INO80, H2BC21, MCRS1,
HNRNPU, RMI1, UROD, POLR3K, ZNF830, TTI1, H2BC13, GEMIN6, UBE2C, VIRMA, TOPBP1, NDUFB3, TCERG1, PRAMEF7, LYRM7, MRPL28, LGALS9C, EMC7, CAB39, NDUFA13, AFG2B, SKA2, TOMM20, GEMIN8, LZIC,
RARS2, DDX27, MAPKAP1, COX4I1, LSM10, SPTLC2, LGALS9, CNOT7, LIN9, INTS1, METTL16, TRPM7, MEPCE, NDUFA11, EIF2B3, H2AC18, RTCB, RAB10, TRAPPC8, SLC7A6OS, ZNF273, HUWE1, MRPS30, BDP1, RPN2,
ANKRD49, MED9, TRMT5, TNP1, CUL2, RBMXL1, ZNHIT6, INTS3, ARPC4, SKIC8, VPS50, PTK2, CYP2C8, IKBKG, NELFB, RPN1, TPTE2, THOC1, ZBTB10, GTF2F1, SETD1A, NUDCD3, HYLS1, WDR59, MCM4,
EMC3, ZFX, DEFB125, LDHA, PPP2R1A, PFAS, COX7C, MASTL, DNAAF10, NOL12, MTG2, PRPF18, KRTAP4-11, EIF3CL, LINC02910, URB2, FNTA, PRPF3, RAD17, FXN, DHPS, ANAPC2, MARS2, NDUFAF8, KCTD10,
SUDS3, PREPL, INTS14, CHCHD1, CSTF1, TAF5, MRPL38, TELO2, COX6C, UQCRB, EXOSC5, EIF3J, AFG2A, TMEM70, EIF2S2, TRRAP, GTF2H1, TARS2, ZNF143, CDCA3, SLC39A7, PSMD7, RNGTT, DDX23, MMEL1,
POMP, NOPCHAP1, PIGC, CLEC18C, PYROXD1, SCAF11, CCDC172, MAP3K7, EFL1, GTF2A1, SLF1, RPL10, SYNCRIP, PINX1, CDCA5, SRRM1, MED10, TRIM73, WDR83, LSM3, POLR3E, PPIL1, RRP15, LGI1, PFDN5,
AIRIM, CIMAP3, FOXK1, LDLR, KRTAP4-12, ISCA2, MRPL16, ZNF69, RRP7A, SMG7, FDX2, RPL39L, VBP1, KPNA4, PRB4, CTR9, OLA1, HMGN4, UBE2NL, SPANXA2, LYRM2, KRTAP10-9, DEFB128, NCF1, RNF11,
MAD2L2, ANKRD22, MCPH1, ZCRB1, NOP2, KRTAP9-6, PIGY, SLC31A1, MRPS33, TBCE, MRPL42, FBL, PCF11, CTDNEP1, RBBP6, ZNF284, PFDN6, VMA21, FADD, SNRPA, DCTN2, UTP23, PIGK, MALSU1, RAMAC,
ZNG1A, PPP4R2, INTS5, H2BC10, USP9X, ASH2L, MYBL2, SLC25A26, DDX41, TRAPPC2, RNPC3, DNTTIP2, UBE2V1, SCAF4, ATP6AP2, RPUSD4, NAA30, MTIF2, PRAC1, PPP1R14B, MRPS26, ZNF124, CYC1, EGR2, METTL3,
MRM2, RNF103-CHMP3, PPP1R11, NDUFA3, POU5F1, BCLAF1, DDX1, KDSR, ANAPC11, MRPL15, TPTE, ATP6AP1, PET117, PTGES3, TYW2, AZIN1, EFR3A, RPL29, RMP24, RHOA, TRIM37, ANLN, RGP1, USP7, CCNC

Cells: Evsa-T (Breast Cancer Cell Line)
Setup: Timecourse, 14 Days
Phenotype: cell proliferation
